Set: Futibatinib_LS 180
Species: Homo sapiens
Database: Harmonizome dataset Tahoe Therapeutics Tahoe 100M Perturbation Atlas
Description: Futibatinib perturbation in LS 180 cell line (Tahoe Therapeutics)
Set type: drug perturbation
Association: gene-drug perturbation associations by differential expression of gene following drug perturbation
Measurement: gene expression by RNA-seq

Increased expression (100):
- ONECUT3 (one cut homeobox 3)
- CD55 (CD55 molecule (Cromer blood group))
- CEMIP (cell migration inducing hyaluronidase 1)
- LOC102724023 (glutamine amidotransferase class 1 domain containing 3B)
- FTH1 (ferritin heavy chain 1)
- VCL (vinculin)
- IER3 (immediate early response 3)
- MYO1E (myosin IE)
- H1-0 (H1.0 linker histone)
- TNS4 (tensin 4)
- NR4A1 (nuclear receptor subfamily 4 group A member 1)
- SLCO1B3 (solute carrier organic anion transporter family member 1B3)
- SOX9 (SRY-box transcription factor 9)
- MUC5B (mucin 5B, oligomeric mucus/gel-forming)
- KLF5 (KLF transcription factor 5)
- MYH14 (myosin heavy chain 14)
- NR4A2 (nuclear receptor subfamily 4 group A member 2)
- B4GALNT3 (beta-1,4-N-acetyl-galactosaminyltransferase 3)
- AREG (amphiregulin)
- CMIP (c-Maf inducing protein)
- HNRNPAB (heterogeneous nuclear ribonucleoprotein A/B)
- CUX1 (cut like homeobox 1)
- MUC13 (mucin 13, cell surface associated)
- LAMA4 (laminin subunit alpha 4)
- IRF2BP2 (interferon regulatory factor 2 binding protein 2)
- IGF2 (insulin like growth factor 2)
- NKD1 (NKD inhibitor of Wnt signaling pathway 1)
- ALCAM (activated leukocyte cell adhesion molecule)
- HSPG2 (heparan sulfate proteoglycan 2)
- SOX4 (SRY-box transcription factor 4)
- PLAUR (plasminogen activator, urokinase receptor)
- FBXL17 (F-box and leucine rich repeat protein 17)
- KPNB1 (karyopherin subunit beta 1)
- ZFP36L2 (ZFP36 like 2 zinc finger CCCH-type)
- NCOA7 (nuclear receptor coactivator 7)
- YBX3 (Y-box binding protein 3)
- ZC3HAV1 (zinc finger CCCH-type containing, antiviral 1)
- RAD51B (RAD51 paralog B)
- NAALADL2 (N-acetylated alpha-linked acidic dipeptidase like 2)
- AGRN (agrin)
- EIF4G3 (eukaryotic translation initiation factor 4 gamma 3)
- ARID1B (AT-rich interaction domain 1B)
- ABR (ABR activator of RhoGEF and GTPase)
- CTNND1 (catenin delta 1)
- LGR5 (leucine rich repeat containing G protein-coupled receptor 5)
- CADPS (calcium dependent secretion activator)
- PALLD (palladin, cytoskeletal associated protein)
- UBR1 (ubiquitin protein ligase E3 component n-recognin 1)
- OSBPL10 (oxysterol binding protein like 10)
- PARP14 (poly(ADP-ribose) polymerase family member 14)
- ANTXR2 (ANTXR cell adhesion molecule 2)
- PRSS3 (serine protease 3)
- IRF3 (interferon regulatory factor 3)
- MLPH (melanophilin)
- EPHB2 (EPH receptor B2)
- VDR (vitamin D receptor)
- ERGIC1 (endoplasmic reticulum-golgi intermediate compartment 1)
- ANKRD10 (ankyrin repeat domain 10)
- RERE (arginine-glutamic acid dipeptide repeats)
- AHI1 (Abelson helper integration site 1)
- TANC1 (tetratricopeptide repeat, ankyrin repeat and coiled-coil containing 1)
- TRAPPC9 (trafficking protein particle complex subunit 9)
- KLF6 (KLF transcription factor 6)
- SDC4 (syndecan 4)
- GALNT5 (polypeptide N-acetylgalactosaminyltransferase 5)
- AP3D1 (adaptor related protein complex 3 subunit delta 1)
- TPTEP2-CSNK1E (TPTEP2-CSNK1E readthrough)
- NECTIN2 (nectin cell adhesion molecule 2)
- SAFB2 (scaffold attachment factor B2)
- DLGAP4 (DLG associated protein 4)
- MNT (MAX network transcriptional repressor)
- ST13 (ST13 Hsp70 interacting protein)
- NFE2L2 (NFE2 like bZIP transcription factor 2)
- ABLIM2 (actin binding LIM protein family member 2)
- COX6C (cytochrome c oxidase subunit 6C)
- CACNB2 (calcium voltage-gated channel auxiliary subunit beta 2)
- CDK5RAP3 (CDK5 regulatory subunit associated protein 3)
- LENG8 (leukocyte receptor cluster member 8)
- PHLDA1 (pleckstrin homology like domain family A member 1)
- CYTH2 (cytohesin 2)
- KDELR1 (KDEL endoplasmic reticulum protein retention receptor 1)
- PRMT2 (protein arginine methyltransferase 2)
- PTPRF (protein tyrosine phosphatase receptor type F)
- DOCK5 (dedicator of cytokinesis 5)
- SCNN1A (sodium channel epithelial 1 subunit alpha)
- SERPINB6 (serpin family B member 6)
- CPNE7 (copine 7)
- ARHGEF38 (Rho guanine nucleotide exchange factor 38)
- ZNF703 (zinc finger protein 703)
- KIF16B (kinesin family member 16B)
- TNRC18 (trinucleotide repeat containing 18)
- RBM6 (RNA binding motif protein 6)
- ATP1B1 (ATPase Na+/K+ transporting subunit beta 1)
- GOLPH3 (golgi phosphoprotein 3)
- MYO7B (myosin VIIB)
- SEPTIN9 (septin 9)
- LRP8 (LDL receptor related protein 8)
- SMYD3 (SET and MYND domain containing 3)
- RPLP1 (ribosomal protein lateral stalk subunit P1)
- POF1B (POF1B actin binding protein)

Decreased expression (100):
GAPDH, HSP90B1, LDHA, TMSB10, PTMA, HSP90AB1, FTL, RPL35A, GOLGA4, PDIA3, FAT1, MBNL2, KRT18, RPS6, ENO1, HSPA5, POTEF, HSPD1, MUC6, EIF1, EEF2, TXNIP, RPS23, ERO1A, P4HB,
NDRG1, PABPC1, GFPT1, RPLP2, TPM4, EIF4G2, FAM13A, RPS19, P4HA1, KIF5B, LRRFIP1, RPS8, YWHAZ, ITGA6, RPS13, RPS25, MLEC, EZR, UBA6, RBPJ, SPTBN1, RPLP0, ATP5F1B, ACTG1, TTC3,
CALR, MUC5AC, ANXA2, SBF2, UBC, GOLGB1, ESYT2, RPL19, TAX1BP1, YBX1, RPS11, ZSWIM6, RPL31, RAB1A, PARD3, KTN1, PFN1, MT2A, RPS12, AKAP9, RALGPS2, TNFRSF10B, RPL11, RPS16, EPS8,
KMT2E, MED13, ARF4, BBX, FNDC3B, S100P, ARIH1, DSTN, KRT8, BIRC6, EEF1A1, RPL7, RPS14, RAB6A, ZFAND3, RPS27, SEC31A, CLTC, POLR2A, MGAT5, IQGAP1, COG5, DLG1, RPL12, RAB3GAP1
